Organism: Homo sapiens
Source: Enrichr library RNAseq Automatic GEO Signatures Human
Set type: genes differentially expressed between conditions of a GEO RNA-seq study

Up-regulated or higher (250):
EYA3, FPR2, RXRA, CPM, SYNPO, SLC35F1, PI4KB, PIK3AP1, DAG1, HSPB1, NES, DNAJA1, GRWD1, PLEKHO1, SLC39A7, ATP5PF, ZNF480, MANSC1, GSR, TTC14, SLC25A30, ANOS1, NECTIN1, MGLL, JPT2,
CALM3, PHTF2, TSLIG3A, POR, MAP1A, CHERP, BMAL2, INTS1, TGM3, GTF2I, MYBPH, MNDA, LIMK1, PTDSS1, TFDP1, CKAP4, NFAM1, FLNC, HSD11B1, ALOX5AP, ABCF1, SIRPB1, TPM4, SOD1, USF1,
GTF2IP4, RNASE3, SORT1, RHOBTB2, SLC45A4, RFLNB, ANPEP, IL13RA1, CDH24, CERK, SPNS2, LSP1, RPA1, HMGN3, S100A9, CD82, IQCE, ZNF224, UGCG, SRRT, CORO2A, UBE2J1, SLC25A44, HSPE1, CCDC117,
TMEM50B, ZNF850, PHTF1, ALG3, C3, FABP5P7, ZMPSTE24, DEFA1, EHD4, TFRC, MDH2, MAT2A, CD59, GAS6, POP1, VCL, SLC23A2, LILRA1, CEACAM6, EXO5, ZNF93, BUD23, P2RY2, SDC2, MCM4,
RCC1L, HSPA5, SLC5A6, TLR4, FAM117A, HSPH1, CYP1B1, CLPTM1, PEBP1, SCUBE1, CCR2, EIF3B, TMEM164, FARSA, SAMHD1, TMEM45A, LPCAT1, FZD3, S100A8, SH3BGRL2, MOGS, POLQ, FGR, CASP1, CTSS,
ZFP36L2, KBTBD6, POLR3H, NCF1, SLC8A1, SUN1, LGR4, LIMA1, DUXAP9, TUBA4A, PDLIM5, SCD5, HIP1, SKP2, BMP8B, NOP2, SUPT5H, FAM171B, CCDC86, SLA, TRIM71, CXCR4, ENTPD7, EHD1, CFAP410,
EI24, PGBD5, NT5DC2, NAV1, FRY, IKBKE, TNS1, JCAD, CR1, MYL9, BRI3BP, SEMA7A, HYAL3, TRIM13, SF3B4, IL6R, PEA15, SEPTIN5, NCF1C, MLEC, CLUH, WT1, TRIM14, BAG2, TTYH3,
SPATS2L, CTSC, AQP3, ARHGAP31, RASA3, ALDH5A1, CSTB, HSPA1B, UTP20, POM121, FLT3, LRRC4, GPATCH4, POLR2L, NXPE3, DNAJB11, ABCB1, DIPK2A, ZNF684, PALM2AKAP2, CHST12, NET1, SESN1, ZNF614, DNAJC3,
DNAAF5, AMPD3, DMRT2, CHORDC1, COLGALT1, NEFH, SORL1, TNN, KIAA0513, GET4, POM121C, NUMBL, ADCY3, IDS, GLS, ANKRD33B, HSPA8, YWHAG, THBD, UBAP2L, CALR, DTX2, FKBP2, LYZ, ELAC2,
PPP2R1B, NCF1B, MGAT4A, TEX2, ALAS1, IFNAR2, GTF2IP1, GOLM1, SESN3, MYO1E, ITGA9, PECAM1, POLR1G, RSBN1L, DYSF, RNASE2, GBP2, HIVEP3, MSRB1, FAM81A, CCT6A, PAK1, RASSF2, NRP1, KCTD12

Down-regulated or lower (250):
AARS1, ABCA1, ACAD11, ACSL3, ADM2, AGO4, AHCYL1, ALDH1L2, ALDOC, ARF6, ARRDC3, ARRDC4, ASNS, ATF4, ATF5, AZU1, BBX, BCAT1, BEX3, BIN2, BMI1, BTF3, BTG1, CANX, CAP2,
CARS1, CBS, CBX4, CCDC112, CCDC59, CCNB1IP1, CCNG1, CCNG2, CCNI, CCPG1, CD4, CDC42EP1, CDT1, CEBPB, CEP120, CHAC1, CLGN, CLIC4, CLINT1, CNOT8, CSNK1A1, CTBS, CTDSP2, CTNNA1, CXXC5,
DDIT3, DDIT4, DDX19B, DNAJC1, DOCK6, EEF2, EFNA5, EGR1, EIF1, EIF2S2, EIF4B, ENOSF1, EPDR1, EPHA7, EPRS1, EPS8, ERAP1, ERBIN, ESPL1, ESRP1, ESYT1, ETF1, EXOC4, EZH2, FADS1,
FADS2, FMNL1, FMNL3, FOXN3, FOXP2, FYN, GAB2, GARS1, GATAD1, GDF15, GPT2, GRB10, GTPBP2, H1-0, H1-10, HBEGF, HCK, HMMR, HNRNPA1, HRC, HSPA9, IARS1, IER2, IFRD1, IGF2BP3,
INHBE, INSIG1, IRF2BP2, ISY1-RAB43, JADE2, JUND, KCNG1, KDM7A, KIF2A, KLF2, KLF6, LARS1, LETMD1, LONP1, LRRC8D, MAP1B, MARCKS, MARS1, MCTP1, MDK, MEF2C, METRNL, MGAT4B, MKNK2, MLST8,
MMP14, MNX1, MOV10, MPO, MRC2, MTHFD1L, MTHFD2, MYO1G, NACA, NAMPT, NAP1L1, NCKAP1L, NDFIP1, NKD2, NOP53, NPM1, NSA2, ORM1, OSCAR, P2RX7, P4HA1, PAG1, PANK3, PCBP2, PCK2,
PCNX1, PFKFB4, PGAP4, PHGDH, PIK3R3, PJA2, PLOD3, PLXNA1, PMPCB, PPDPF, PPM1A, PPP1R15A, PPP2R3C, PPP2R5C, PRIM1, PRPSAP1, PSAT1, PSIP1, PTP4A1, PVR, PYGL, QKI, RAB6A, RACK1, RASSF8,
RBCK1, RBM27, RHOB, RHOBTB3, RNF187, RNF31, RNF41, RNF44, RPL12, RPL4, S100P, SARS1, SCD, SDC3, SEL1L, SEMA4A, SEMA4C, SENP6, SERPINB6, SESN2, SHMT2, SKIC3, SLC16A14, SLC22A15, SLC2A3,
SLC2A4RG, SLC31A1, SLC38A2, SLC7A1, SLC7A5, SNHG32, SNRPN, SNX5, SOCS2, SOX4, SPG11, SPTLC2, SREBF1, STC2, STING1, STK10, STX16, SYNE3, SYTL1, TAF9, TARS1, TBCA, TCEA1, TCEAL4, TENT2,
TES, TIMM9, TMEM154, TMEM209, TNNT1, TRAPPC11, TRIB3, TSC22D3, TUBA1A, TUBE1, TXNIP, UNC5B, VEGFA, VLDLR, WARS1, WDR41, WWC2, XPOT, YARS1, ZBED3, ZC3H6, ZCRB1, ZEB1, ZFAND3, ZNF277

Set: Nanopore Abcb1 Translocations Relapsed GSE159391 1
Study: GSE159391
